CPC006 SW480 6H-BRD-K49371609-0.09
Homo sapiens, Enrichr library LINCS L1000 Chem Pert

Set type: genes differentially expressed after treatment with a drug or compound
Resource: https://clue.io/

Up-regulated or higher (91):
ABCE1, ACAA2, ADAM17, ADAMTS8, ADSL, AFF1, AGER, APOOL, ATP2A3, ATP6V0E1, ATXN10, BAHCC1, BLTP1, C1orf56, C2CD2L, CBFA2T2, CCDC92, CCND2, CDK2AP1, CLCNKB, CLOCK, CNOT7, COCH, COPZ1, DCAF11,
DEFB1, DGUOK, DNM1L, DOCK6, DPYSL4, DTX2, EI24, EIF3M, ERBIN, ESR1, FGFR3, GJD2, GSAP, HBB, HNRNPA3, HUNK, HUS1, ID3, ID4, IDH2, IER3IP1, IFT81, IL22RA1, ITGB5, ITGB6,
ITIH4, JUN, KNL1, L1CAM, LOC220594, MTCL1, NFIB, NMT1, NOS2, NOTCH2, NR3C1, NR3C2, NRP1, NRSN2, OCEL1, OPRM1, PIP, PIP4K2A, POU3F2, PPFIBP2, PPP2R5D, PRDM5, PRPF18, RMC1, RRAGA,
RREB1, SLC27A3, TBC1D1, TCF12, TLE6, TM4SF1, TNPO2, WASHC3, WFDC8, ZKSCAN4, ZNF783, ZNF787, ZNF79, ZNHIT2, ZNHIT3, ZNHIT6

Down-regulated or lower (76):
ERC2, BCAT2, ANKRD36BP2, ISOC1, DKC1, CAMLG, ATP2B2, VCAM1, EML4, CALU, KLHL21, CCDC33, CCT8, ADAMTS7, BSPRY, SLC22A1, CDC40, EBAG9, AGL, ADCK2, SQLE, CYP3A43, CADM4, EPHA3, CPN2,
DSN1, ACAT1, ABLIM1, HTRA1, ANGPTL2, PLXNA1, CYLD, GLB1L, FKBP4, ATP6V1E1, CCHCR1, DCLK2, EED, CBR3, RETREG2, EML3, GRTP1, GNAS, FOXG1, CMA1, BATF, APBA2, DNAJC1, C1orf35, DLGAP1,
CUL4B, GAPVD1, CLPTM1, DKK3, MOK, GDI2, ATP2C1, LRP10, SSTR3, STAT3, ATP8B4, HIGD1B, CCL13, DSG2, APBA1, LYRM1, ANO1, PTPRK, CBFA2T2, NRG1, GFPT1, ACTN2, ICAM3, SZRD1, CHI3L1,
PFKL
